# LJP006 MCF7 24H-mitoxantrone-1.11

Organism: Homo sapiens
Source: Enrichr library LINCS L1000 Chem Pert
Set type: genes differentially expressed after treatment with a drug or compound
Resource: https://clue.io/

Up-regulated or higher (123):
- ABCA1 (ATP binding cassette subfamily A member 1)
- ABCB6 (ATP binding cassette subfamily B member 6 (LAN blood group))
- ABCG1 (ATP binding cassette subfamily G member 1)
- ACKR3 (atypical chemokine receptor 3)
- ACYP2 (acylphosphatase 2)
- ALDH1A3 (aldehyde dehydrogenase 1 family member A3)
- ALDH3A1 (aldehyde dehydrogenase 3 family member A1)
- AMIGO2 (adhesion molecule with Ig like domain 2)
- AREG (amphiregulin)
- ASPH (aspartate beta-hydroxylase)
- ATP1A2 (ATPase Na+/K+ transporting subunit alpha 2)
- AZGP1 (alpha-2-glycoprotein 1, zinc-binding)
- BECN1 (beclin 1)
- BTG2 (BTG anti-proliferation factor 2)
- CACNA2D2 (calcium voltage-gated channel auxiliary subunit alpha2delta 2)
- CD52 (CD52 molecule)
- CDH3 (cadherin 3)
- CDKN1A (cyclin dependent kinase inhibitor 1A)
- CES1 (carboxylesterase 1)
- CLCA2 (chloride channel accessory 2)
- CLEC2B (C-type lectin domain family 2 member B)
- COL4A6 (collagen type IV alpha 6 chain)
- CST3 (cystatin C)
- CSTA (cystatin A)
- CTSL (cathepsin L)
- CTSS (cathepsin S)
- CXCL10 (C-X-C motif chemokine ligand 10)
- DDB2 (damage specific DNA binding protein 2)
- DHRS2 (dehydrogenase/reductase 2)
- DKK3 (dickkopf Wnt signaling pathway inhibitor 3)
- DRAM1 (DNA damage regulated autophagy modulator 1)
- DST (dystonin)
- DUSP1 (dual specificity phosphatase 1)
- ECM1 (extracellular matrix protein 1)
- EGR1 (early growth response 1)
- EMP1 (epithelial membrane protein 1)
- FAM107A (family with sequence similarity 107 member A)
- FBN2 (fibrillin 2)
- FEZ1 (fasciculation and elongation protein zeta 1)
- FOS (Fos proto-oncogene, AP-1 transcription factor subunit)
- FOSB (FosB proto-oncogene, AP-1 transcription factor subunit)
- FOSL1 (FOS like 1, AP-1 transcription factor subunit)
- GADD45A (growth arrest and DNA damage inducible alpha)
- GADD45B (growth arrest and DNA damage inducible beta)
- GM2A (ganglioside GM2 activator)
- GPX1 (glutathione peroxidase 1)
- GSTA4 (glutathione S-transferase alpha 4)
- GSTM3 (glutathione S-transferase mu 3)
- HES1 (hes family bHLH transcription factor 1)
- HEXIM1 (HEXIM P-TEFb complex subunit 1)
- HLA-DQA1 (major histocompatibility complex, class II, DQ alpha 1)
- HSP90B1 (heat shock protein 90 beta family member 1)
- HSPB8 (heat shock protein family B (small) member 8)
- ID4 (inhibitor of DNA binding 4)
- IER5 (immediate early response 5)
- IGFBP3 (insulin like growth factor binding protein 3)
- IL6 (interleukin 6)
- INPP1 (inositol polyphosphate-1-phosphatase)
- IRF1 (interferon regulatory factor 1)
- KCTD5 (potassium channel tetramerization domain containing 5)
- KRT17 (keratin 17)
- KRT5 (keratin 5)
- KRT6A (keratin 6A)
- KYNU (kynureninase)
- LGALS1 (galectin 1)
- LIMCH1 (LIM and calponin homology domains 1)
- LRPAP1 (LDL receptor related protein associated protein 1)
- MAP1B (microtubule associated protein 1B)
- MAP1LC3B (microtubule associated protein 1 light chain 3 beta)
- ME1 (malic enzyme 1)
- MIR22HG (MIR22 host gene)
- MLLT11 (MLLT11 transcription factor 7 cofactor)
- MN1 (MN1 proto-oncogene, transcriptional regulator)
- MS4A4A (membrane spanning 4-domains A4A)
- MT1E (metallothionein 1E)
- NDRG1 (N-myc downstream regulated 1)
- PCSK1N (proprotein convertase subtilisin/kexin type 1 inhibitor)
- PDGFA (platelet derived growth factor subunit A)
- PEG3 (paternally expressed 3)
- PERP (p53 apoptosis effector related to PMP22)
- PHLDA2 (pleckstrin homology like domain family A member 2)
- PIK3R3 (phosphoinositide-3-kinase regulatory subunit 3)
- PRNP (prion protein (Kanno blood group))
- PTN (pleiotrophin)
- RALGDS (ral guanine nucleotide dissociation stimulator)
- RBL2 (RB transcriptional corepressor like 2)
- RFX5 (regulatory factor X5)
- RNASE1 (ribonuclease A family member 1, pancreatic)
- RND3 (Rho family GTPase 3)
- RPS27L (ribosomal protein S27 like)
- S100A2 (S100 calcium binding protein A2)
- S100A7 (S100 calcium binding protein A7)
- SAT1 (spermidine/spermine N1-acetyltransferase 1)
- SCPEP1 (serine carboxypeptidase 1)
- SERPINB2 (serpin family B member 2)
- SERPINB5 (serpin family B member 5)
- SESN1 (sestrin 1)
- SFN (stratifin)
- SIK1 (salt inducible kinase 1)
- SLC6A8 (solute carrier family 6 member 8)
- SNAI2 (snail family transcriptional repressor 2)
- SRPX (sushi repeat containing protein X-linked)
- STOM (stomatin)
- SULT1A1 (sulfotransferase family 1A member 1)
- SYNM (synemin)
- TAP1 (transporter 1, ATP binding cassette subfamily B member)
- TBX3 (T-box transcription factor 3)
- TENT5A (terminal nucleotidyltransferase 5A)
- TIGAR (TP53 induced glycolysis regulatory phosphatase)
- TKTL1 (transketolase like 1)
- TMEM45A (transmembrane protein 45A)
- TOB1 (transducer of ERBB2, 1)
- TP63 (tumor protein p63)
- TRIM22 (tripartite motif containing 22)
- TSC22D3 (TSC22 domain family member 3)
- TSPAN7 (tetraspanin 7)
- TUBB2B (tubulin beta 2B class IIb)
- UBE3B (ubiquitin protein ligase E3B)
- UBXN4 (UBX domain protein 4)
- VIM (vimentin)
- WAC (WW domain containing adaptor with coiled-coil)
- YPEL5 (yippee like 5)
- ZMAT3 (zinc finger matrin-type 3)

Down-regulated or lower (121):
NCAPH, LMNB1, JCHAIN, MAN1A1, FOXM1, ABLIM1, PRKDC, EZH2, GINS1, TCN1, RRM2, KIF15, TK1, BRCA1, CKS1B, IMPA2, SYNE2, PAFAH1B3, PBK, USP7, HSPA8, HMMR, ECT2, RFC3, GINS2,
SUV39H1, PSMG1, MUC5B, FEN1, RBBP8, VRK1, GARS1, CEP55, SPC25, CHI3L1, PARP2, MAD2L1, TOP2A, KLK6, CENPF, SORL1, MREG, MYBL2, TTK, FGFR2, TMPO, TUBB, GCA, TRIP13, RAB25,
POLE2, PLK4, STMN1, XBP1, CTNND1, MELK, GABPB1, PRC1, RGS4, MGP, CDCA4, CHEK2, SKP2, MCM5, H2AZ2, ERLIN1, RFC4, MUC16, CCNA2, SNRPD1, CCNB2, CENPU, MYBL1, CCNF, CDC25A,
USP1, ASNS, UBE2C, PLK1, TPX2, DEPTOR, MKI67, DICER1, BEX3, ASPM, KRT23, NDC80, FADS1, CDKN3, DLK1, PRIM1, GAL, DCK, TIMM9, GABRP, YKT6, SLC7A1, HMGB2, PYCR1, KIF11,
CDC20, CTBP2, BIRC5, TMEM97, GTSE1, HELLS, CENPN, KDELR3, KIF20A, CNOT7, ATP6V1D, NEK2, LTF, NEAT1, DNAJC9, CDK1, CDK4, SMC3, DTL, NBN, DLGAP5
